Organism: Mus musculus
Source: Enrichr library TF-LOF Expression from GEO
Set type: genes differentially expressed after knockdown, knockout, mutation or overexpression of the named gene
Resource: http://www.ncbi.nlm.nih.gov/geo/

Up-regulated or higher (226):
Nos1, Pigu, Gtf3a, Afg3l2, BB794742, Sgo1, Tmod2, Btbd2, Heatr6, Nat10, BC024139, C030005H24Rik, AV242843, Irgq, 9430024C03Rik, Prim1, Paqr5, Syne4, Mxd4, Wrap53, Zfp251, Apex1, BE994554, Tedc1, 9130001E16Rik,
Nedd4, Magi1, BB219601, Ibtk, BB304800, Nup88, 4933417G07Rik, Pitpnc1, BM508445, Matcap2, C78859, Eef1akmt1, Ankrd17, Tagln2, Gimap9, BG068416, Tubg1, Myo1e, Xlr5b, Foxl1, Slc25a29, Igh-VJ558, Gemin4, Lancl1, Kirrel3,
Rprd1b, Txlna, BB518380, Afg1l, Apcdd1, Cd7, Aimp2, Dbnl, Gatad1, Nup50, Men1, Usp7, 6430548M08Rik, Clvs2, Ddb1, Ptgds, Pitpnb, Efhc2, Sulf1, Mir9-2hg, Optn, Vegfb, Prkcz, Rpusd1, Hikeshi,
Ccr9, Rfxap, Ss18, Trex2, Zc3h18, Dctpp1, Ffar4, Lrrc42, Cfap20dc, Atp5f1c, Riox2, D7Ertd187e, Rnf225, Defb41, Atp8a1, Prl8a9, Ntf3, Myc, Zbtb8os, Rsl1d1, Mmp1b, Pald1, Sectm1b, Abhd17a, Eftud2,
Exosc2, 4833419E13Rik, Pycard, Pola2, Sdhaf2, Anapc15, Plekhh1, BE980519, Fhod3, Ndufa8, Mrpl27, BB220625, Eif2d, Cog1, Add1, Myl2, Map7, Rp9, Frmd4b, Rad9a, Ppp1ca, Gar1, Ints13, Thap4, Sap18b,
Epb41l3, Tpd52l2, Psmc3, BB096245, Litaf, Timd2, Ndufs3, Dyrk3, Hectd4, Hspa8, Cdk4, Klf9, Isoc1, Rars2, Fip1l1, Agpat3, BM123577, Nit2, Crip1, Man1a2, Smu1, Mrpl15, Pex16, Dut, Mrpl35,
Hpse, Zbtb3, Mapk8ip1, AK003388, Enkd1, Tent4a, Bud31, Mrpl14, Carhsp1, Med14, Rpa1, Gins4, Mrps7, Ncbp2as2, Mga, Map3k6, Zbtb14, Sox4, Prkar2a, Ddx24, Hnrnpab, Tubb4b, Maf, Tlr7, Qtrt1,
Gna15, Plcb1, Fmod, Bcl2l2, Txndc9, Apol11b, Naaladl2, Muc5b, Sipa1l1, Tmem238, Pakap, Rnf166, Plk3, Chaf1b, Hcn2, Oit3, Phlda3, Slco3a1, Dnajc9, BG066746, Cpsf1, Yap1, Cpt2, Gemin7, Retnla,
Ddx46, Cct3, D130012P04Rik, Polr1b, Ppat, Zdhhc8, Rpp40, Tspan18, Pop5, Slx4ip, Ppp1r14b, Tomm7, AU019823, Gpr137b-ps, Psmd5, BM115624, Gclm, 4933414I15Rik, Tmem107, Rdh16, BM941366, Nup205, Nat9, Mapk1, BG065302,
Acacb

Down-regulated or lower (314):
Krtap12-1, Gsk3b, Wnt2b, 4933416E14Rik, Plekhf2, Vmn2r-ps54, Hsd17b11, Defa29, Rabgap1l, Prkg2, Amfr, Pnma8b, 4921524M04Rik, AU043549, Gpt2, BB521034, Hnmt, Gm5082, 2810414N06Rik, Slc35d3, Vhl, Klhl28, Snx24, Klf4, Ndel1,
Wsb1, Golga7b, Cntn2, Klf2, Osgin2, Junb, Jchain, Evc, Kbtbd7, Dlx1, Rgs19, Snx18, Prcp, Gm4013, Atpsckmt, Magee1, Pbx1, BG063010, Taf7, AI662002, Pcmtd1, Cd80, Arl13b, A230058F20Rik, Fam114a1,
Nfxl1, Zfr2, D330050G23Rik, Atp6v0d1, BB554559, Fcgr1, Zfp120, RAB1, Blnk, BB370015, Sf3b2, Myom1, Ssu72, Smpd4, Trdmt1, Plscr3, Gsdmd, Cbl, 1700063D05Rik, 4831407H17Rik, C78041, BE956699, Opa3, Pappa, BE983409,
A930023M06Rik, Gaa, Rlig1, Crygf, Foxj2, 4930434B07Rik, Zfp84, Zfp689, Rrm2b, Gm10710, Hoxb3, Rhob, Lig4, C530007A02Rik, Arhgap15, 2210019G11Rik, Kdm2a, Tln1, Uap1l1, Spata13, Cdhr4, Phka1, 5730414N17Rik, Cep164, BB236692,
Elovl7, BM115381, Sik3, 2810025M15Rik, Fxr2, Ing5, A730054J21Rik, Tgfbi, Tnfrsf1a, Rp2, Tpm3, Plcxd3, Slc35h1, BB107751, Tacc1, Lima1, 4930534I15Rik, BB366659, BG074352, Syndig1, Clstn3, Pira2, Il10rb, Rsph14, AI642124,
2010003K10Rik, Cadm1, BB372199, Slc25a12, Prr32, Fes, Rassf3, Casz1, Rnd3, BB527432, Syk, BB414484, C77370, Ldah, BE943883, Ano6, Hnrnpk, Gml, Mia3, BB162504, Gria3, BM243379, Vps37a, Msmo1, Ifngr2,
Qpctl, Tek, BE623396, AU022436, Nr2c2ap, Ehbp1l1, Sbf2, Cyth4, R3hdm1, Shisa4, Cep112, Ubxn2b, Ctrb1, BB038377, BM239108, Foxo1, Cadm3, Snd1, Edil3, Gucy1a1, Bex4, Dnajc10, AW552893, Hmcn1, Spats2,
Zfp710, Def8, Cldn3, BE457768, Csnk2a1, Eeig2, Mthfr, Lrrc57, Hps3, Dqx1, Tns4, Srp54c, Ndufb9, Lgalsl, Eppin, Arhgap29, Ddi2, Lst1, Rpusd2, Slc67a2, Prpf40a, Fut8, Nav2, Add3, Atxn7l3b,
Cd8a, Tmem141, Sla, Slco2a1, Mmrn2, Phaf1, Tmed8, Tmie, Dnajc13, Peg12, Lix1l, Arid4b, Gm5547, Socs2, 1700008O03Rik, AV353171, BG069094, Gpr150, Hykk, Asb15, Wdr89, BG071782, BC059841, Abcc1, Pisd-ps3,
Myo5a, Zfp597, BG069405, Atrx, AW546318, D12Ertd247e, Chrng, Nfu1, Zbtb10, Tacstd2, Marveld1, Kcnh1, Farp2, Pappa2, AV352387, Nsun3, Dock1, Cd300a, Eloa, Lpar3, Slc16a7, Dgkb, Igfbp3, 5830411J07Rik, St8sia5,
Rps29, Zfp640, Eif3j1, Spi1, Grk3, Tec, BB086117, Fnip1, Qrsl1, D030055H07Rik, Med12l, Cpb2, Klf7, Tmed9, Pdxdc1, Phf20, Kif2a, Atrnl1, Bbs5, Rps9, Pecr, Tcf25, Dock8, Nol12, BB426190,
St8sia2, BE945789, Ripply3, Usp19, AI931672, BC006659, Gnaq, Foxq1, Pdgfra, Wdr11, Csf2rb, Spata46, Lancl2, Crct1, Hspa9, BG066776, Htr5a, Reep5, Fos, Armc8, Mtx3, AW549069, Lpcat2, Scyl2, Trpc6,
Dnajc17, Mtg2, Ift80, Icosl, Ddost, Rab31, Deptor, Braf, AU022531, Gm19600, Ube2q1, Borcs7, Lats2, Pde10a

Gene list: spi1 17041602 preleukemic hscs lof mouse gpl1261 gds2411
Study: GDS2411
